Organism: Homo sapiens
Source: Harmonizome dataset Tahoe Therapeutics Tahoe 100M Perturbation Atlas
Set type: drug perturbation
Association: gene-drug perturbation associations by differential expression of gene following drug perturbation
Measurement: gene expression by RNA-seq

Increased expression (100):
- IGFBP3 (insulin like growth factor binding protein 3)
- DCBLD2 (discoidin, CUB and LCCL domain containing 2)
- GAPDH (glyceraldehyde-3-phosphate dehydrogenase)
- SERPINE1 (serpin family E member 1)
- S100A10 (S100 calcium binding protein A10)
- NAV1 (neuron navigator 1)
- VIM (vimentin)
- CD44 (CD44 molecule (IN blood group))
- LDHA (lactate dehydrogenase A)
- ANXA2 (annexin A2)
- LOX (lysyl oxidase)
- MAP1B (microtubule associated protein 1B)
- HSP90AA1 (heat shock protein 90 alpha family class A member 1)
- FBN1 (fibrillin 1)
- ZBTB20 (zinc finger and BTB domain containing 20)
- AHNAK (AHNAK nucleoprotein)
- HSP90AB1 (heat shock protein 90 alpha family class B member 1)
- PLAT (plasminogen activator, tissue type)
- GLIS3 (GLIS family zinc finger 3)
- COL8A1 (collagen type VIII alpha 1 chain)
- TFPI (tissue factor pathway inhibitor)
- MX2 (MX dynamin like GTPase 2)
- PLOD2 (procollagen-lysine,2-oxoglutarate 5-dioxygenase 2)
- STAT1 (signal transducer and activator of transcription 1)
- HDAC9 (histone deacetylase 9)
- DST (dystonin)
- RSAD2 (radical S-adenosyl methionine domain containing 2)
- CALM1 (calmodulin 1)
- PARP14 (poly(ADP-ribose) polymerase family member 14)
- COL5A2 (collagen type V alpha 2 chain)
- MYADM (myeloid associated differentiation marker)
- EIF2AK2 (eukaryotic translation initiation factor 2 alpha kinase 2)
- COL3A1 (collagen type III alpha 1 chain)
- SP100 (SP100 nuclear body protein)
- PGK1 (phosphoglycerate kinase 1)
- FBXL7 (F-box and leucine rich repeat protein 7)
- B2M (beta-2-microglobulin)
- IFITM3 (interferon induced transmembrane protein 3)
- HSPB1 (heat shock protein family B (small) member 1)
- RNF213 (ring finger protein 213)
- EIF4G2 (eukaryotic translation initiation factor 4 gamma 2)
- FNDC3B (fibronectin type III domain containing 3B)
- NHS (NHS actin remodeling regulator)
- MT2A (metallothionein 2A)
- SON (SON DNA and RNA binding protein)
- ITGB1 (integrin subunit beta 1)
- UBC (ubiquitin C)
- COL1A2 (collagen type I alpha 2 chain)
- ITGA2 (integrin subunit alpha 2)
- ASPH (aspartate beta-hydroxylase)
- HNRNPA2B1 (heterogeneous nuclear ribonucleoprotein A2/B1)
- VCL (vinculin)
- EIF1 (eukaryotic translation initiation factor 1)
- CAPN2 (calpain 2)
- IFI16 (interferon gamma inducible protein 16)
- CDK6 (cyclin dependent kinase 6)
- NAP1L1 (nucleosome assembly protein 1 like 1)
- YWHAE (tyrosine 3-monooxygenase/tryptophan 5-monooxygenase activation protein epsilon)
- FSTL1 (follistatin like 1)
- RHOBTB3 (Rho related BTB domain containing 3)
- ARPC2 (actin related protein 2/3 complex subunit 2)
- AUTS2 (activator of transcription and developmental regulator AUTS2)
- PALM2AKAP2 (PALM2 and AKAP2 fusion)
- PODXL (podocalyxin like)
- PRRC2C (proline rich coiled-coil 2C)
- JMJD1C (jumonji domain containing 1C)
- NEK7 (NIMA related kinase 7)
- PKM (pyruvate kinase M1/2)
- TMSB4X (thymosin beta 4 X-linked)
- UAP1 (UDP-N-acetylglucosamine pyrophosphorylase 1)
- CAVIN1 (caveolae associated protein 1)
- LOXL2 (lysyl oxidase like 2)
- FRMD5 (FERM domain containing 5)
- LPP (LIM domain containing preferred translocation partner in lipoma)
- MARCKS (myristoylated alanine rich protein kinase C substrate)
- ARL15 (ARF like GTPase 15)
- HIVEP3 (HIVEP zinc finger 3)
- SAMD9 (sterile alpha motif domain containing 9)
- BPTF (bromodomain PHD finger transcription factor)
- FRMD4A (FERM domain containing 4A)
- CAP1 (cyclase associated actin cytoskeleton regulatory protein 1)
- FLNA (filamin A)
- EHBP1 (EH domain binding protein 1)
- TAGLN2 (transgelin 2)
- THBS2 (thrombospondin 2)
- PSD3 (pleckstrin and Sec7 domain containing 3)
- CDH2 (cadherin 2)
- PTPN14 (protein tyrosine phosphatase non-receptor type 14)
- APP (amyloid beta precursor protein)
- ABL2 (ABL proto-oncogene 2, non-receptor tyrosine kinase)
- ANKIB1 (ankyrin repeat and IBR domain containing 1)
- BMPR2 (bone morphogenetic protein receptor type 2)
- LOC112694756 (uncharaterized LOC112694756)
- SRRM2 (serine/arginine repetitive matrix 2)
- CD99 (CD99 molecule (Xg blood group))
- RASAL2 (RAS protein activator like 2)
- ZFAND3 (zinc finger AN1-type containing 3)
- AP2M1 (adaptor related protein complex 2 subunit mu 1)
- ANXA1 (annexin A1)
- PHLDA1 (pleckstrin homology like domain family A member 1)

Decreased expression (100):
- NDRG1 (N-myc downstream regulated 1)
- HSPA5 (heat shock protein family A (Hsp70) member 5)
- ABCA1 (ATP binding cassette subfamily A member 1)
- ZFP36L1 (ZFP36 like 1 zinc finger CCCH-type)
- KCNMA1 (potassium calcium-activated channel subfamily M alpha 1)
- PTMA (prothymosin alpha)
- ABI3BP (ABI family member 3 binding protein)
- P4HA1 (prolyl 4-hydroxylase subunit alpha 1)
- MSI2 (musashi RNA binding protein 2)
- DDIT4 (DNA damage inducible transcript 4)
- CD109 (CD109 molecule)
- ADM (adrenomedullin)
- ULK1 (unc-51 like autophagy activating kinase 1)
- AKAP12 (A-kinase anchoring protein 12)
- RPL37A (ribosomal protein L37a)
- ESYT2 (extended synaptotagmin 2)
- SPAG9 (sperm associated antigen 9)
- PRKAG2 (protein kinase AMP-activated non-catalytic subunit gamma 2)
- GOLGA4 (golgin A4)
- HSPA9 (heat shock protein family A (Hsp70) member 9)
- RFX2 (regulatory factor X2)
- SPIRE1 (spire type actin nucleation factor 1)
- NEDD4 (NEDD4 E3 ubiquitin protein ligase)
- WSB1 (WD repeat and SOCS box containing 1)
- FAM107B (family with sequence similarity 107 member B)
- ADARB1 (adenosine deaminase RNA specific B1)
- NPEPPS (aminopeptidase puromycin sensitive)
- P4HB (prolyl 4-hydroxylase subunit beta)
- FN1 (fibronectin 1)
- ERO1A (endoplasmic reticulum oxidoreductase 1 alpha)
- RABGEF1 (RAB guanine nucleotide exchange factor 1)
- DLG1 (discs large MAGUK scaffold protein 1)
- FGFR1 (fibroblast growth factor receptor 1)
- LIMS1 (LIM zinc finger domain containing 1)
- TRIO (trio Rho guanine nucleotide exchange factor)
- MXI1 (MAX interactor 1, dimerization protein)
- IARS1 (isoleucyl-tRNA synthetase 1)
- HELZ (helicase with zinc finger)
- PLEKHA2 (pleckstrin homology domain containing A2)
- SERPINE2 (serpin family E member 2)
- AGPAT5 (1-acylglycerol-3-phosphate O-acyltransferase 5)
- SLC38A1 (solute carrier family 38 member 1)
- HSP90B1 (heat shock protein 90 beta family member 1)
- PDIA3 (protein disulfide isomerase family A member 3)
- INSIG1 (insulin induced gene 1)
- INSIG2 (insulin induced gene 2)
- FOSL1 (FOS like 1, AP-1 transcription factor subunit)
- ETS1 (ETS proto-oncogene 1, transcription factor)
- HILPDA (hypoxia inducible lipid droplet associated)
- VEGFA (vascular endothelial growth factor A)
- KDM3A (lysine demethylase 3A)
- ZMIZ1 (zinc finger MIZ-type containing 1)
- IFIT2 (interferon induced protein with tetratricopeptide repeats 2)
- PIK3C2A (phosphatidylinositol-4-phosphate 3-kinase catalytic subunit type 2 alpha)
- MAP4K5 (mitogen-activated protein kinase kinase kinase kinase 5)
- KDM7A (lysine demethylase 7A)
- RNF24 (ring finger protein 24)
- RPLP2 (ribosomal protein lateral stalk subunit P2)
- C1orf21 (chromosome 1 open reading frame 21)
- NGLY1 (N-glycanase 1)
- IRF2BP2 (interferon regulatory factor 2 binding protein 2)
- MDM2 (MDM2 proto-oncogene)
- TGFB1 (transforming growth factor beta 1)
- ERRFI1 (ERBB receptor feedback inhibitor 1)
- RPL35A (ribosomal protein L35a)
- ZMYND8 (zinc finger MYND-type containing 8)
- MTCL1 (microtubule crosslinking factor 1)
- TBC1D12 (TBC1 domain family member 12)
- IL7R (interleukin 7 receptor)
- DTNA (dystrobrevin alpha)
- UBE2O (ubiquitin conjugating enzyme E2 O)
- SUCO (SUN domain containing ossification factor)
- ARHGEF10 (Rho guanine nucleotide exchange factor 10)
- RPL38 (ribosomal protein L38)
- CNOT2 (CCR4-NOT transcription complex subunit 2)
- RAB6A (RAB6A, member RAS oncogene family)
- CDC42EP3 (CDC42 effector protein 3)
- DCLK2 (doublecortin like kinase 2)
- CMIP (c-Maf inducing protein)
- ABI1 (abl interactor 1)
- FBXL20 (F-box and leucine rich repeat protein 20)
- MLLT10 (MLLT10 histone lysine methyltransferase DOT1L cofactor)
- ANKRD11 (ankyrin repeat domain 11)
- PFDN2 (prefoldin subunit 2)
- FNBP1L (formin binding protein 1 like)
- GDF15 (growth differentiation factor 15)
- ENO2 (enolase 2)
- MMP12 (matrix metallopeptidase 12)
- PRKRIP1 (PRKR interacting protein 1)
- CTBP2 (C-terminal binding protein 2)
- GLRX (glutaredoxin)
- SH3GL3 (SH3 domain containing GRB2 like 3, endophilin A3)
- GADD45B (growth arrest and DNA damage inducible beta)
- ELL2 (elongation factor for RNA polymerase II 2)
- CNOT8 (CCR4-NOT transcription complex subunit 8)
- RPS2 (ribosomal protein S2)
- USP3 (ubiquitin specific peptidase 3)
- SH3BP5 (SH3 domain binding protein 5)
- UBR5 (ubiquitin protein ligase E3 component n-recognin 5)
- ARHGAP12 (Rho GTPase activating protein 12)

Gene list: LY-2584702 (tosylate salt)_A-172
LY-2584702 (tosylate salt) perturbation in A-172 cell line (Tahoe Therapeutics)
